Gene set: CRCGN013_HEPG2_24H:B17
Species: Homo sapiens
Database: Harmonizome dataset Carcinogenome Chemical Perturbation Carcinogenicity Signatures
Description: p-nitrosodiphenylamine 2.51 um perturbation at 24 h in HEPG2 (Carcinogenome)
Set type: small molecule perturbation
Association: gene-small molecule perturbation associations by differential expression of gene following small molecule perturbation
Measurement: gene expression by L1000 assay

Increased expression (226):
LCN2, STAP2, PNKP, PRR15L, CCNH, LOC122526780, TIAM1, GARRE1, CCNF, RRAGA, ZFP36, KLHL9, FHL2, PPP2R5E, PELI1, PAF1, TBP, SKIC2, NPDC1, CDK18, DDX42, CASP10, PLSCR3, SPRED2, MFAP2,
IVL, ODR4, PIBF1, WDR45B, UPK3A, STXBP2, DOK4, PCSK1N, LOC128966597, SECISBP2, NECTIN2, PPP1R13L, RPAIN, PACSIN3, ABCA3, FOXE1, C4A, PIEZO1, DUSP4, FRS2, FBP1, KIFBP, ZNF593, FLNB, GTPBP2,
SCUBE2, CISH, EVPL, NAA35, CTC1, KIF20A, ESRP2, CERS4, H2AC7, CCDC134, MTOR, VSTM4, SOX5, MSH5, ELAVL3, NFKBIL1, SURF2, FRMD4B, TPP2, YEATS4, NDNF, RCBTB1, WDR46, NTAQ1, WDR6,
HPN, UTF1, FOCAD, FARP1, ABHD11, ARHGAP9, SUPT5H, TRIM66, TGM1, PTTG1IP, FAM174C, TIMM17B, ACVR2B, MYO6, SUCO, FJX1, ADAT1, TEX11, RTL10, CRBN, THBS4, DHDDS, RAB25, FGF21, NEDD4,
ZNF562, ARHGAP11A, PRDM1, MEA1, NTHL1, GALT, SIGMAR1, PWWP3A, CD38, ATP6V1G1, SMU1, BHLHE41, SFT2D2, HABP4, DAND5, EVX1, TGM3, PYCARD, PSMD13, TSNAX, YIPF3, BNC1, TPD52L2, MXD1, RBM41,
PEX6, ORMDL2, PITX2, EXOSC10, CLDN1, POMC, SPAG1, IPO13, ZNRF2, BCAP31, ETV4, RGL2, WWC2, GFOD1, NEIL3, PRKCI, OXCT2, TM7SF3, ESYT1, MAP3K7, CPSF4, SULT2B1, KLF11, E2F3, POLH,
NPHP4, TMEM208, DDAH1, TSPAN13, SASH1, ZNF140, IL36R, ZNF318, CKLF-CMTM1, TRIM15, THAP3, PDPN, ZNF518A, AMN, LHB, C8G, CLDN4, SEC24C, ADPRM, PPL, LGALS4, GNL1, PMS1, RECQL4, GPATCH2,
PALMD, COL9A2, TFPT, CEP55, NAGK, RYBP, VENTX, DERL2, TSPAN6, MOB3B, PTK7, GMFG, PKP4, DEF6, DCTN4, ACVR1, SS18L2, JMJD7, DNAJC1, FANCE, UPF3A, CUL7, LPCAT1, TULP4, INTS7,
IL36RN, CYB561D2, TAX1BP1, NELFE, BARD1, CEACAM1, TRPM8, CSPP1, EED, GPR107, HAAO, PPIC, THEMIS2, ALOX15B, ITGA9, VPS13A, PER3, NXF3, ARID4B, PIK3C2B, ZNF205, ANGPTL7, PCSK5, WDR13, KLK10,
SLF2

Decreased expression (208):
PCNA, CASP7, LDHD, LOC124907782, GNAS, DHRS7, EGF, TXNRD1, ICAM3, OXA1L, CCNB1, MAP4K4, CORO2B, ABCF3, PARL, RGS2, IDH3B, SNX11, PDZD2, EIF5, PPP1CC, NR2E1, REEP5, GET1, H2AZ1,
PPP2CA, PRKAG1, TMEM50A, AURKA, LZTS3, MKKS, MUC5AC, NDUFB4, MPPE1, BPIFA1, CNN1, TNFAIP6, MAVS, AKR1B1, CLDN10, NELFCD, AKAP8, ASPA, SLC46A3, ZKSCAN3, APOO, ACTR5, BCAS4, PFN2, WSB2,
FKBP1C, LGI1, M6PR, USP9X, GNAZ, TUBB, GDPD5, GSR, MRPL4, SLC25A3, GLRX5, IFITM3, ZNF207, AHCYL2, MID1IP1, GET3, RBM4B, F8, FOXG1, AP5M1, EHD1, NFKB1, CLTCL1, RPS6KA4, SIPA1,
ADH1C, SAMM50, SLC4A1, EIF2B3, CIDEB, FASTK, EIF1B, KCNMB1, STAP1, DERA, PAFAH1B3, ATP6V1F, ARL2, MDH1, DDA1, RBM38, DNAH3, NIPSNAP2, GFPT2, DCPS, UBAC1, DGKB, DDX3Y, UFC1, CD82,
PHYH, ZNF652, MGST3, MFF, GCLM, FLT3, RFC4, NCS1, NFKBIB, TMEM230, SYT17, CGGBP1, BLVRB, FAM193B, ALDH1A1, CALM2, HOXA5, LMOD1, DUSP14, H2AX, RBBP7, TPI1, MITF, ACSS3, SPRING1,
TRAF1, TRIM32, CBX7, MLF2, CDKL3, RABL3, DNAJC24, NT5DC2, LILRA4, LAP3, ECH1, CACNA2D3, CYP19A1, ATF4, BTG1, PSMB2, ATP5F1B, CACNG3, PTGFR, UQCC1, EFHD2, XRCC6, UBE2NL, ZNF862, PSRC1,
HBE1, PPP1R15A, TSPAN3, HOXB2, FAM131B, RASAL1, TFEB, LMO2, CTPS2, UGP2, VAPA, METTL8, QTMAN, BTBD2, COX10, TAC1, AGK, GALNS, PHF11, TCL1A, ACOT9, TIMM22, YBX1, RTL8C, CNNM1,
FBXO3, NSFL1C, UQCRC2, RPS10, MOB1A, VPS51, RPS15, MSRB1, UBE2E3, LAG3, SCMH1, FUCA1, LPP, EXD2, NDUFS3, MUC5B, USP2, TMX1, FOXO1, OAT, UBB, DNMT1, PITPNM1, MPHOSPH10, PRB4,
KAT5, NACC2, HLTF, CYP2F1, AQP5, ADSL, ANAPC5, SLC25A12
